Abemaciclib_NCI-H1573
Homo sapiens, Harmonizome dataset Tahoe Therapeutics Tahoe 100M Perturbation Atlas

Abemaciclib perturbation in NCI-H1573 cell line (Tahoe Therapeutics)

Set type: drug perturbation
Association: gene-drug perturbation associations by differential expression of gene following drug perturbation
Measurement: gene expression by RNA-seq

Increased expression (100):
- KCNMA1 (potassium calcium-activated channel subfamily M alpha 1)
- SLTM (SAFB like transcription modulator)
- DTNA (dystrobrevin alpha)
- MYOF (myoferlin)
- RUNX1 (RUNX family transcription factor 1)
- HSP90B1 (heat shock protein 90 beta family member 1)
- ITGA2 (integrin subunit alpha 2)
- FNIP1 (folliculin interacting protein 1)
- TOP1 (DNA topoisomerase I)
- MACF1 (microtubule actin crosslinking factor 1)
- HIVEP2 (HIVEP zinc finger 2)
- KMT2E (lysine methyltransferase 2E (inactive))
- SEPTIN10 (septin 10)
- P4HB (prolyl 4-hydroxylase subunit beta)
- HOOK2 (hook microtubule tethering protein 2)
- MCL1 (MCL1 apoptosis regulator, BCL2 family member)
- GBE1 (1,4-alpha-glucan branching enzyme 1)
- FHIP1A (FHF complex subunit HOOK interacting protein 1A)
- UBA6 (ubiquitin like modifier activating enzyme 6)
- PRRC2C (proline rich coiled-coil 2C)
- PABPC1 (poly(A) binding protein cytoplasmic 1)
- OGT (O-linked N-acetylglucosamine (GlcNAc) transferase)
- DNAJC3 (DnaJ heat shock protein family (Hsp40) member C3)
- NPTN (neuroplastin)
- VOPP1 (VOPP1 WW domain binding protein)
- GLS2 (glutaminase 2)
- MYH9 (myosin heavy chain 9)
- SRP54 (signal recognition particle 54)
- GOLGA4 (golgin A4)
- JMJD1C (jumonji domain containing 1C)
- HSP90AB1 (heat shock protein 90 alpha family class B member 1)
- MSN (moesin)
- GPATCH2L (G-patch domain containing 2 like)
- PHLDA1 (pleckstrin homology like domain family A member 1)
- ARRDC3 (arrestin domain containing 3)
- GPAT3 (glycerol-3-phosphate acyltransferase 3)
- ETS1 (ETS proto-oncogene 1, transcription factor)
- NGLY1 (N-glycanase 1)
- RTN4 (reticulon 4)
- PPFIA1 (PPFI scaffold protein A1)
- KANSL1 (KAT8 regulatory NSL complex subunit 1)
- TMEM165 (transmembrane protein 165)
- RAB7A (RAB7A, member RAS oncogene family)
- ANXA5 (annexin A5)
- PRKRIP1 (PRKR interacting protein 1)
- TENT2 (terminal nucleotidyltransferase 2)
- SEC24A (SEC24 homolog A, COPII component)
- PUM2 (pumilio RNA binding family member 2)
- GPHN (gephyrin)
- CD163L1 (CD163 molecule like 1)
- ENTPD7 (ectonucleoside triphosphate diphosphohydrolase 7)
- COPA (coat protein complex I subunit alpha)
- MAP3K13 (mitogen-activated protein kinase kinase kinase 13)
- RAB1A (RAB1A, member RAS oncogene family)
- C3orf52 (chromosome 3 open reading frame 52)
- GPC5 (glypican 5)
- GSK3B (glycogen synthase kinase 3 beta)
- ATP13A3 (ATPase 13A3)
- TSC22D2 (TSC22 domain family member 2)
- CSNK1A1 (casein kinase 1 alpha 1)
- PRELID2 (PRELI domain containing 2)
- SEC24D (SEC24 homolog D, COPII component)
- AGO2 (argonaute RISC catalytic component 2)
- PMM2 (phosphomannomutase 2)
- KIAA1217 (KIAA1217)
- EEF2 (eukaryotic translation elongation factor 2)
- GPC6 (glypican 6)
- LYST (lysosomal trafficking regulator)
- SRSF1 (serine and arginine rich splicing factor 1)
- ADAM9 (ADAM metallopeptidase domain 9)
- SLC6A6 (solute carrier family 6 member 6)
- RFFL (ring finger and FYVE like domain containing E3 ubiquitin protein ligase)
- NTSR1 (neurotensin receptor 1)
- TMEM39A (transmembrane protein 39A)
- GNPDA1 (glucosamine-6-phosphate deaminase 1)
- YEATS2 (YEATS domain containing 2)
- MAP4K3 (mitogen-activated protein kinase kinase kinase kinase 3)
- NUP58 (nucleoporin 58)
- BTAF1 (B-TFIID TATA-box binding protein associated factor 1)
- TTC3 (tetratricopeptide repeat domain 3)
- TAF1D (TATA-box binding protein associated factor, RNA polymerase I subunit D)
- ACTR3 (actin related protein 3)
- XRRA1 (X-ray radiation resistance associated 1)
- CSNK1E (casein kinase 1 epsilon)
- HELZ (helicase with zinc finger)
- SUCO (SUN domain containing ossification factor)
- NPAS2 (neuronal PAS domain protein 2)
- SLCO4A1 (solute carrier organic anion transporter family member 4A1)
- GIGYF2 (GRB10 interacting GYF protein 2)
- NBAS (NBAS subunit of NRZ tethering complex)
- LINC02210-CRHR1 (LINC02210-CRHR1 readthrough)
- UVRAG (UV radiation resistance associated)
- PSME4 (proteasome activator subunit 4)
- ENSA (endosulfine alpha)
- CD109 (CD109 molecule)
- PPP1R15A (protein phosphatase 1 regulatory subunit 15A)
- RAP1B (RAP1B, member of RAS oncogene family)
- RPS6KA3 (ribosomal protein S6 kinase A3)
- LUC7L3 (LUC7 like 3 pre-mRNA splicing factor)
- CANX (calnexin)

Decreased expression (100):
ERO1A TXNRD1 LMO7 EGFR ASPH PTPRM TMSB10 GAPDH CD55 CYP24A1 LRP1B GPRC5A EFNA5 THSD4 CAV1 PDE4D CEACAM6 LAMC2 ACTG1 OSMR NDRG1 ZBTB20 SHANK2 AHNAK ZMYND8
CEACAM5 LDHA PHLDB2 PTGS2 ATP1B1 STC1 ERRFI1 LGALS12 PITPNC1 PATJ TPT1 RICTOR KRT18 SLC38A2 MYL12A CPE KRT7 S100A10 LPP AGAP1 LOC112694756 FTH1 MAML3 EGR1 SEMA4B
BIRC3 CST3 DSPP TMTC2 FOXP1 CSGALNACT1 NCOA3 SOD2 RNF213 GM2A CUX1 PKM PARP14 MYO1E ACSL3 LAMB3 KLF5 AKR1C1 ARHGAP32 BZW1 NCOA7 RAB27B LIMCH1 BRIP1 TANC2
HLA-B GRAMD1B SLC7A11 CXCL8 TBC1D8 SRGAP1 NAMPT CES1 VCL MGAT4C GNAS MYO1D TNS3 ANXA2 ENO1 IFI6 IGFBP3 IGF1R S100A6 AHNAK2 CCND1 AGR2 IGFBP5 ABCC3 PTPRJ
